Retinoic acid 444795 human GSE54464 sample 3140
Homo sapiens, Enrichr library Drug Perturbations from GEO

Study: GSE54464
Set type: genes differentially expressed after treatment with a drug or compound
Resource: http://www.ncbi.nlm.nih.gov/geo/

Up-regulated or higher (396):
NET1 LIF SLC20A2 MYEOV EGLN1 PDLIM5 NCOA7 NEK6 FGD6 RDH13 DUSP5 RP9 GDPGP1 ZMYND15 CYSTM1 NT5E CCN2 CD59 KCTD6 SMG9 GPCPD1 PTGS2 NANOS1 FERMT2 METRNL
OAT ITPRIP DENND3 STAMBPL1 SPOCD1 LAMC2 ETS1 RP9P CDC42EP1 GRB7 BCL3 C3orf52 AIFM2 CXCL8 LPIN1 CCDC120 CNST EPHA4 EIF2AK3 USP36 SPRED2 BAIAP2L2 KRTAP21-2 TMEM263 TRIO
GFOD1 SHB TRAFD1 DUSP16 SH2D3A ABCC3 CLCF1 SLC20A1 GJB4 TTLL1 SHISA2 ZNF841 INPP1 CYRIA TRAPPC14 CEMIP2 JOSD1 ARHGAP10 NTRK2 ERRFI1 IER3 NPIPB5 SLC16A3 EMP1 NRIP2
DRAM1 KRT23 SPOCK2 SMIM3 LIMA1 TNFRSF12A TINAGL1 TIPARP RASD1 SCNN1A LIPH TGFB3 BIK B4GALT1 CSNK1D CGNL1 ABCB1 DOP1B LCP1 STC2 TNFAIP2 MYADM DUSP1 TICAM1 FST
ADORA2B PRSS22 OASL SLC19A3 SOWAHC CYP26A1 USP31 SGMS2 CFLAR CRISPLD2 UGCG TIMP3 SLFN5 SERTAD1 TMEM51 TNFAIP3 NRIP1 PRKAG2 ACOX2 CDR2 KPRP ARSI FOSL1 UPP1 TAGLN
CCNDBP1 PTGES PLEKHG3 GADD45B PPTC7 CXCR2 SPRY2 KRT34 LIPG CHMP1B IL13RA2 MYO1E CAB39 CPA2 FOSL2 RUBCNL TRIM16 RELB STK10 FEM1C TMEM40 MIR574 CAMK2A MYPN TGFA
LCE3D HCAR2 ZNF317 ADGRF4 IL38 MAP3K14 NFKB2 SCNN1G PHLPP1 KLHL6 MAB21L4 JPH1 TRIM15 INO80C DLGAP1-AS1 SEC14L2 LRATD2 DHRS3 RUBCN MAP3K8 RNF19B HAS3 PHLDB2 B3GNT8 RAPGEF3
RTP4 BIRC3 EN1 TLNRD1 KRT6C C10orf67 BCAR3 IL36G IFFO1 TNS4 TRIM11 NCEH1 TIAM1 SPEN IL1A IRF2BP2 AKAP13 NPC1 FOLR3 NT5C3A AOX1 MYC SLMAP S100P CLDN7
B3GNT3 PROSER2 CRCT1 GPR3 STX11 MIR614 SAMD4A C1GALT1 HBEGF RGCC PTK2B EHD4 GADD45A TLE3 ADAM19 PFKFB3 TRIB1 CITED4 ULBP2 CD55 DEFB103A GUCY1A2 MFSD12 F3 ARHGEF2
SAMD8 ITPKC PTPRJ SLC35C1 CEACAM1 BARX2 OAS1 CCL20 MYLK PTPRH MCL1 DOCK5 CYP26B1 ZSWIM4 CCN1 DUSP6 BDKRB2 ZFP36 STX12 CSRP1 CRY1 IL1B PLAT PRR7 DCUN1D3
SDCBP2 DAAM1 C1orf52 SNRK ENTPD7 PTAFR FAM110C CYSRT1 PSD4 CDK7 IGFL1 SPHK1 ALOX5AP GPAT3 LOC646626 TRIM32 WWTR1 GABARAPL1 IRF1 IDI1 RFLNB SLC35F2 KLK13 TMEM158 GLIPR1
SBSN KBTBD2 HOTAIRM1 TXNRD1 IFIT2 ENDOD1 ELF3 MAFF CH25H ARID3B ENC1 CSRNP1 AQP3 RNF39 SPRED1 TSPAN1 ARHGAP20 DCBLD2 SACK1A GCNT3 IL33R PRR5-ARHGAP8 PAQR9 DCP1A NOCT
TMEM41A FBLIM1 CDH5 DNASE1L3 SNX30 VSIR CAVIN2 PHLDA2 EVA1A ERO1A PHLDA1 ARL14 TP53INP2 PLAU RIPOR2 EGR2 MAP3K9 C1orf116 MAPKBP1 CRYBB2 GBP1 CYP4F11 SCHIP1 PRMT2IP SH3RF2
MAT2A STAT5A ZYX SNORA25 PISD KRTAP3-2 CDA CLDN23 KRT75 TMEM217 TSC22D2 CPA4 SAMD9 SCEL RND3 SPINK6 ITGA2 GPRC5A APOBEC3B CABLES1 KRT80 LDLR C11orf24 TNFRSF10A ST3GAL1
SPTBN5 EDN1 FOSB OSBP2 ESAM ETV4 SDC4 BCL10 CAMK2N1 TWNK ALDH1A3 BHLHE40 FGD4 ISG20L2 HBG1 DAW1 SMOX PLIN2 XPO6 CLDN4 ABTB2 EFHD2 EPHA2 TBC1D2 THBS1
TJP1 SOX7 SPIRE1 SOX9 CEMIP FAM107B CASP9 EDAR STAT4 PLAUR ADGRF5 DAPK2 SERPINB2 TRIM31 AEN FLNB TENT5A TRPV6 IL1R1 TIPIN LUZP1

Down-regulated or lower (204):
CMBL, HES6, FCF1, B3GNT1, ZMIZ1, CTDSPL, RAB29, WNT5A, SLC2A10, MTFR1L, PLEKHH3, TSHZ1, CCNJL, HES5, DLX1, BCL11B, NYNRIN, MARK1, ASPM, FOXE1, LURAP1L, BOLA1, TMEM37, PABPC4L, GRAMD2A,
SMAD6, HPGD, KPNA3, ZC2HC1A, EFNA1, ZSCAN31, SNAI2, HOXB8, MLLT11, SKIDA1, HEG1, PRR15L, CMKLR2, SPSB2, WNT3A, IRX3, TIPE1, SLX4, INKA1, PLEKHF2, RBBP8NL, ZNF385A, JMJD7-PLA2G4B, MEIS1, ILDR1,
TENT5B, VAX1, RGS2, PPARGC1A, ASCL2, HOXB7, FZD1, MTRFR, BLACAT1, FAM131A, BCL11A, ARPC3, LMO4, MIS18BP1, C1orf115, SUFU, KIF20B, HSPA1L, PPFIBP2, CCDC184, TNFAIP8, AMOT, SOX21, BPNT1, KIF21A,
VASH1, FHDC1, STX19, ZFP36L2, INAVA, PAK6, EPN3, MOB3B, PGCKA1, TRIM51, PCMTD2, KLF9, RAP2A, LGR4, MAFB, ELL3, SACK1B, GRAMD1A, CENPE, ARHGAP22, CYP2R1, EFNA4, FZD2, NREP, CXXC5,
BTG2, MXD4, TGFBR3, RXRA, PCMTD1, DIPK2A, SESN1, SOSTDC1, SOX2, MARCHF7, STON1, OVOL2, HSPA1B, TAF6L, PKIA, FAM110A, BCOR, ENPP5, NAB1, CCNF, ATP10B, PPARGC1B, SNCAIP, FGFR3, MUM1,
TIPE3, DCUN1D4, BBX, LYPD6, FAM117B, SAPCD2, PSRC1, SERPINF2, SNORA12, DLX5, EEF2K, MRTFB, ZNF488, ID2, HMMR, NKX3-2, SCARNA9, PIK3C2B, TP53INP1, DBP, JAG1, JDP2, RNU4-2, FADS6, E2F7,
KCNH4, ISL2, RAB26, ARID5B, MIR1915HG, PLLP, BTN3A3, CCDC102A, HOXB5, BCL6, LHX2, CEBPA, NKX2-1, MT1F, VAV3, TBX1, CENPF, MYLIP, EEIG2, USH1G, DFFB, RAB6B, LPAR5, CNTRL, VANGL2,
PHLDB1, DLX3, MXD3, HOXA13, SALL2, RAB7B, ERF, CCDC9B, NAB2, PGAP4, C2orf15, MAGEE1, DHRS4-AS1, ID3, AUTS2, CKAP2, ZBTB4, RTL10, NUP43, MEGF9, BRD8, SAC3D1, C1RL, DHRS13, MSX2,
SHROOM2, MIR205, SUZ12, CUTALP
